Gene list: PLCD1
Organism: Homo sapiens
Source: Harmonizome dataset CM4AI KOLF21J CRISPRi Gene Perturbation Atlas
Set type: gene perturbation
Association: gene-gene perturbation associations by differential expression of gene A following perturbation of gene B
Measurement: gene expression by RNA-seq
phospholipase C, delta 1. This gene encodes a member of the phospholipase C family. Phospholipase C isozymes play critical roles in intracellular signal transduction by catalyzing the hydrolysis of phosphatidylinositol 4,5-bisphosphate (PIP2) into the second messengers diacylglycerol (DAG) and inositol triphosphate (IP3). The encoded protein functions as a tumor suppressor in several types of cancer, and mutations in this gene are a cause of hereditary leukonychia. Alternatively spliced transcript variants encoding multiple isoforms have been observed for this gene. [provided by RefSeq, Dec 2011] (NCBI Entrez Gene Database, 5333)

Increased expression (190):
IFIT2, NAP1L5, ITGA10, MUC4, LTB, ZFP92, CD177, EXOC3L1, FAM177B, CCDC121, STAB1, MAP3K19, ACTG2, ZDHHC11B, MGAM, FXYD3, ZNF804B, ART4, TMEM52B, SERPINB3, CPNE8-AS1, IL18R1, CTXND1, TENT5C, SCN2B,
AIRE, FGF7, HHEX, FAM3D, SLC22A14, SBK3, FGF9, AGTR1, MVP, SLC26A4, LYPD6B, CELA3B, HES7, CSNK2A3, MYO1A, AVP, KRT72, TTLL8, PHF5A, RPL3L, PTGER4, SUSD2, RSPO3, CEP295NL, RNF39,
SPON2, OR2AG1, GSTM5, PRODH, PRB2, RHOXF2, LY6K, TSPAN1, CEP89, ASB9, OR1C1, COMMD4, TAF9B, YIPF7, ZNF726, INTS13, H1-6, CCDC187, JAML, CPHXL, H3C3, THSD8, SPMIP9, VSIG1, MROH5,
DYNAP, PTPRC, TLE6, PCDHB11, CKM, IDO2, TPTE, CATSPERH, MIA, APOBEC4, KDM4A, CDKN2A, S100B, SPAG4, PGA5, IL1R1, GPR83, DLK2, SPMIP5, EBI3, OR52N2, KLK4, P2RX1, CAPZA1, CCL14,
ALOXE3, ALDH3B1, TRADD, WDR43, NOX3, CRTAC1, CXCR6, ETNPPL, MAMDC4, TNR, UBQLNL, TNN, HDAC5, ABCB1, CRYBA1, ZNF831, ADAM18, CASQ1, NAT2, ADAP1, LDLRAD2, DEFB135, LY6G6D, GSC2, CCNI2,
DPH2, TMPPE, SLC38A3, OR4D2, OTOP2, SCUBE2, ANKRD55, C18orf63, OXGR1, OR3A1, OR3A2, ZC3H11B, PRND, BATF2, PRR15L, NLRP6, ICAM4, MMP10, DISP2, TAS2R46, BIN2, ADAM29, DCST1, ADRA1B, CHRM4,
TP53AIP1, NACA2, NRSN1, GAL3ST2, CABP7, MBOAT4, OR9Q1, CUZD1, POLG, MT1X, ORM2, SCT, DPY19L1, ARHGAP15, CCDC152, EVI2A, SUPT6H, CERS2, PIMREG, AGAP1, MARCHF10, GABRR3, APH1B, COX17, F2RL1,
HAUS3, NECTIN2, LYPLA2, MT1E, RASL12, ERICH1, QPCT, RAP1GDS1, OR52A1, MXRA8, FBXW10, WRN, GGCX, TARDBP, PRELID3B

Decreased expression (96):
GDF5, INHA, CERCAM, PLCD1, CYCS, SPOCK1, RUNDC3B, H4C4, SLC38A2, CLCN2, PRPS2, PDPK1, TESK2, OTX1, FAM228A, POPDC3, GEMIN4, UQCRH, SPOCK2, ACOT12, MMP26, ADGRE3, FOXL2, LOX, AXDND1,
C10orf67, ADAR, KLRF1, TUBB1, PLEKHB1, CLDN23, LGR6, RPS6, KCNJ11, JRK, IGSF6, LRATD1, VAV3, PLAC1, SDS, COMMD8, MARCHF9, PLA2G2A, IRF2-DT, DRC5, KLF5, TEX11, RPL28, C3orf70, AQP6,
PRRC2C, HSPB1, LAT, ADAM8, MAPK10, ZNF658, RPSA2, ASXL2, RPS7, PLA2G3, RPP21, KRT8, COL4A6, NCBP3, BICRA, FJX1, KCNJ10, CTSK, TFPI2, TM4SF18, EPHX1, MTHFD2, GPHN, ARPC1A, RBM15B,
PFKL, NAT14, COX5A, FAM217A, TSPYL2, NOC4L, TMEM92, WDR86, CEP170, RPS24, TRAPPC11, KLHDC8B, BTG2, KCP, TMEM198, MTMR4, FKBP1A, ABCF2, TRIML2, H2AJ, PPTC7
